Organism: Mus musculus
Source: Enrichr library HDSigDB Mouse 2021
Set type: gene signatures collected for Huntington's disease research
Resource: https://www.hdinhd.org/

Genes (1268):
Qrich1 Snhg5 Tbx4 Hoxb9 Med12l Tmem164 Tmem209 Fermt2 Zc4h2 Cadps Plpp2 Veph1 Usp9y Phf8 Myo1f Ccdc93 Etfrf1 Cbln2 Ctnna2 Marcks Pde1a Stmn4 Bnc1 Gnl1 Phka2
Smarca1 Cimip2c Wfdc1 Pou6f2 Gnmt Fat1 Hoxa2 Il1rapl2 Myo1d Rec8 Fgfr1 P4ha1 Ufd1 Nr5a2 Thsd4 Atg4a-ps Eola1 Riok1 Hlcs Rag2 Wnk4 Grin2b Spidr Ncapg2 Mapkap1
Abcc5 Canx Trh Tacc2 Hspg2 Trim59 Kcnc4 Acsf2 Necab1 Ube2a Rbbp7 Armcx5 Ebf2 Hoxc6 Sap130 Dhx9 Pgk1 Mybl2 Cpeb4 Psmd5 Btg4 Rhob Thbd Tmem255a Shroom2
Mex3d H2bc6 Spef1 Vwa5b1 Gemin7 Plcb2 Fbxo41 Lman2 H3c13 Lrch1 Kcnj9 Ptger4 Vti1a Fam199x Hdac9 Taf7l2 Fxyd1 Gnl3l Stag2 H2bc14 Avpr1a Coch Coq3 Irx2 Maged1
Rpl10-ps3 Exo1 Ltb4r2 Map3k13 Dbf4 Ubp1 Abhd2 Patz1 Hadha Amot Pank4 Rab1b Kcnq2 Cfap73 Alg13 Noc2l Agbl4 Dsc3 Agtrap Zmym3 Araf Rnpc3 Rpp25 Slc3a2 Zbtb8os
Trim10 Mideas Lhx8 Dennd10 Vbp1 Pin4 Plcxd3 Fundc2 Pdk3 Loxl2 Esx1 Pnpla3 Ndufa1 Tafa2 Axin1 Smad2 Tspan6 Hoxc9 Zmym2 Pah Derl3 Runx2 Cdh22 Cask Slc17a6
Amer1 Hsp90b1 Mecp2 Crabp1 Lemd3 Map4k1 Cacna1f Lep Rin3 Ager Nkx2-5 Mcl1 Hoxb4 Atad2b Fndc3a Lpar5 Slc25a30 Rtn4 Scgn Lysmd1 Cetn2 Magix Dbx1 Tmed10 Slc9a4
Npffr1 Tbr1 Sardh Pcdha2 Mkln1 Ribc2 Ly6e Nr2c2 Ccdc146 Adamts12 Tlr3 Smim10l2a Antkmt Svil Lrrc10b Pcdh8 Cfl2 Rgs14 Fgf13 Kcnip1 Hk1 Map10 Nrip2 Plec Amn
Adra1a Gosr2 Prdx4 Chd1 Il7 Siae Zxdb Foxe3 Atp2a3 Traf3ip2 Nt5dc3 Armcx2 Zhx2 Sorbs2 Htr2a Btbd3 Ints9 Unc13d Diaph2 Tal1 Riiad1 Rsad2 Slc16a2 Mpl Dmd
Chad Hgf Metap2 Trrap Tnfaip3 Bcor Chrm3 Mir193a Pfn2 Mast4 Ccdc86 Smim3 Trim58 Pcsk1 Tbx5 Acap1 Snap23 Serhl Heatr4 Col1a2 Lrrn1 Pcdh19 Ccdc110 Galnt5 Npm2
Cacna1g Tpst1 Igf1r Il17ra Odc1 Txndc12 Nr5a1 Ttbk1 Klf2 Ccdc9 Slc44a3 Six4 Zcrb1 Trnt1 Mark1 Med12 Poldip3 Dse Pabpc5 Gata4 Gmnn Dusp4 Msl3 Map1b Taf4
Nat10 Ikbkg Fibin Sgk1 Ndnf Cd6 Rubcn Lef1 Lmna Sfrp1 Dst Rnf112 Lmnb2 Map3k1 Brca1 Sstr1 Tmem45b Spag6l Mapre2 Nap1l2 Psmc4 Cltc Shox2 Aopep Iftap
Magee2 Ncor2 Mir1247 Tbx3 Arid2 Slc9a6 Enox2 Hapln2 Bco2 Eml3 Apbb2 Vdac1 Selenoi Zc3h12d Hoxb6 Elavl3 Rptor Nkx6-2 Ctxn2 Mlph Cpne7 Tnxb Racgap1 Apoo Tg
Pde8b Dab1 Casp8 Ccdc174 Nudcd2 Scnm1 Ptgs1 Foxn2 Ntrk1 Eif4g1 Snta1 Polr1a Cpeb1 Slc15a3 Ldoc1 Aars2 Atad5 Rps4x Chst9 Arsb H2bc18 Tspan10 Zbtb33 Rbm3 Rab4b
Msc Mga Lhx6 Mtrf1 Ube2g1 Vsx1 Klk10 Usp9x Gnaq Gpr19 Dnah11 Duox2 She Ttc22 Rad51b Mid1 Uggt2 Tcf21 Cog2 Axin2 Snrpb Pitpnc1 Atg16l1 Ntm Psmb1
Ephx3 Hoxa4 Tbx15 Slc15a1 Skap1 Ccdc22 Myof Pard6g Zbtb46 Tbc1d8b Dpysl5 Hells Mpdu1 Zbtb24 Crb2 Sema3a Usp18 Ajap1 Rps6ka3 Pak3 Spata17 Prdm16 Tceal7 Foxd3 Pak6
Pde4d Slc39a1 Cmc4 Acot10 Ero1a Shmt2 Pclaf Kcnc3 Nhlh2 Agpat3 Grik2 Cideb Gpr50 Fam3a Pnma1 Cilp2 Dlg3 Psmc2 Gtpbp1 Pcyt1b Cep104 Rpl35a Lpin1 Mta3 Opcml
Phax Elovl5 Lmbr1 Bhmt1b Nrn1 Rlim Usp3 Tmc1 Unc5d Brcc3 Pcdhgb1 Mastl Lypla2 Rab2b Rab33b Kti12 Cnot11 Taok3 Xpo1 Pitx2 Tnfsf11 Aire Nptx2 Fbxl14 Chordc1
Xk Pcdh15 Asah1 Arpp21 Def6 Kdm6a Skp1 Gpkow Rtl4 Sema5b Tnk1 Rpl36al Immp2l Atrx Iqcb1 Proser1 Per3 Tfe3 Sptbn4 Lefty1 Cmpk1 Nme1 Maml2 H2az2 Pcdhga3
AW551984 Gata3 Polq Tas1r1 Casz1 Taf1 Mtmr1 Fam171a1 Apbb1ip Mthfd2 Pou1f1 Dkkl1 Ube2i Gla Atg16l2 Penk Tox4 Mtarc2 Smarcd1 Epha6 Snx21 Rtl8a Hmmr Gli3 Slco4c1
Prox2 Prr7 Uxt Tssk6 Samd13 Dio2 Zfyve21 Tjp1 Tap2 Rps27a Myadml2 Gpatch8 Prps1 Tent5a Scaf1 Creb3l4 Elavl4 Med31 Fer Pan2 Idh3a Zc3h14 Vopp1 Coa4 Wnt5a
Psma3 Taf9b Hspb2 Map3k14 Auh Klf3 Hoxa3 Fam91a1 Pcdhga6 Golga7b Rpl36a Tlx1 Cdkl5 Ift46 Gpatch2 Plekha2 Cryab Elmod1 Lage3 Mir574 Dpys Nrbf2 Rpgr Tagap Arl5b
Fam24b Radx Klhl3 Irs2 Asb7 Sod2 Hoxb3 Fxyd7 Syp Fam219a Myo1g H2bc12 Rhpn2 Ythdc1 Ppp1r13l Phactr1 Sumo3 Pld3 Fzd8 Tgfb3 Kif21b Sod3 Ercc6l Txndc5 Kl
Rnf32 Mef2c Arhgap12 Pilrb2 Hoxd1 Dnmt3a Pcdha1 Aff2 Hdlbp Lig4 Hhip Lefty2 Egln1 Tpm1 Mir34c Snhg10 Tbc1d1 Usp42 Slc4a8 Magee1 Tmem161a Ankrd34a Hspd1 H2bc15 Foxf2
Adamtsl2 Cdh8 Htatsf1 Tmsb4x Rap2c Ppm1d Ngf Lamc1 Usp37 Pax3 Barhl1 Sox13 Crem Rgs2 Carmil2 Efcab3 Spc25 Zc3h4 Spop Dhx40 Lamp2 Spag5 Cmtm7 Tmem135 Snx12
Arhgap23 Spock3 Mospd2 Cacnb2 Emx2os Mcf2l Ppp1r16b Maff Fbxo21 H3c6 Nup88 Gfi1 Atn1 Mov10 Riox1 Pik3r5 Chst7 Hif3a Serpine1 Txnrd1 Psmd10 Grm5 Reps1 Prdm2 Tmem217
Rarg Slc12a5 Ank2 Tap1 Hotair Sim1 Dock11 Csgalnact1 Mir34b Hpcal1 Klhl34 B3gnt9 Maf Slc7a11 Timm8b Pomgnt2 Gdf7 Nfia Loxl4 H3c2 Kdm5c Pcdhga1 Pdlim3 Uty Cc2d2a
Adgrv1 Dazap2 Dnai1 Ubl3 Cyb5b Tbcd Piga Clec14a Klf14 Pou3f3 Nup98 Mettl15 Ano10 Grik5 Ep400 Dffb Mpzl3 Dnm3 Cdkl2 Runx3 Foxi3 Mtcp1 Pebp4 Foxe1 Arhgap18
Zfr2 Clhc1 Lrrtm3 Nrbp2 Sytl1 Chic1 Hdac6 Dkc1 Macf1 Spen Mrps18a Macrod2 Rpain Nrip3 Tceal5 Reps2 Shisa6 Bpgm Alpl H4c6 Nr2f2 Dchs2 C1ql4 Grin2c Speg
Bmp8a Cfap69 Hoxa5 Pdlim2 Scyl2 Cnrip1 Tbx18 Cracr2b Kcnn3 Arx Mtf2 Dynlt4 Mrtfb Prkcz Fzd5 Rps6kl1 Tceal3 Efna5 Cnot12 Sec31b Mir155hg Tll1 Pcdhga5 Snai1 Fhad1
Dll1 Huwe1 Bri3bp Plpbp Ebf1 Lrba Mllt10 Tlx2 Gstm7 Mmgt1 Lrrc31 Hmbox1 Corin Arhgap22 Neurl3 Slc12a8 Pou3f1 Nexmif Pop1 Plcxd2 Drd5 Kcnk9 Has1 Rere Kctd11
Ankrd28 Tenm2 Hoxc5 Nxn Gabrd Taco1 Shroom4 Cflar Ctps2 Tbl2 Nrg3 Ednrb Rpp30 Zik1 Mbd2 Gpatch4 Fbxo11 Cyth1 Haus7 Slc44a2 Hspe1-rs1 Tfap2a Ces4a Emx2 Klhl15
Tbx2 Rbms2 Dusp19 Itpripl2 Trim67 Rasgrp3 Ecel1 Hoxc4 Hdac8 Pphln1 Tspan4 Tspan7 Dlc1 Il4i1 Rnf150 Dzip1 Fbxo38 Lingo3 Fgf5 Alkbh8 Hoxa6 Col19a1 Eaf2 Fgf14 Kif11
Polr3a Prdm13 Atp4a Cdh13 Msx2 Dusp1 Ina Pir Nsd1 Sned1 Sowahd Abhd12b Slc6a8 Echdc3 Neurog1 Prrg1 Prdm8 Dock5 Chp2 F8 Arpc1b Ece2 P3h1 Phtf1 Nlgn3
Rpl19 Nrk Slco3a1 Dixdc1 Taf12 H2bc21 Ddx1 Fyttd1 Htr2c Pcdhgb2 Osr2 Rnd3 Kcnq1 Actrt3 Cxxc5 Pcdh7 Kcnc1 Hyal4 Pitx1 Sdhd Rps6ka6 Fgf12 Kdm5d Nploc4 Zbtb48
Rsl1d1 Arfgap3 Cpeb3 Ahcyl2 Cacng8 Tfap2b Wdr13 Ttc21b Fndc1 Rida Tmem200c Nr2f1 Foxj1 Setd5 Aldh18a1 Mtch2 Usp27x Ppt2 Elf4 Hnrnpul1 Sin3a Rad51 Tspyl1 Mpped1 Slc6a1
Ncoa4 Pnisr Pax8 Dcaf12l2 Nkx3-2 Chfr Zscan18 Klf4 Tacstd2 Adgrl4 Nbeal2 Cfap44 Heph Slc25a38 Nudt13 Ddx52 Creb5 Bex1 Hif1an Ppp2cb Klc2 Gprasp1 Kcnab1 Wnt16 Insrr
C1galt1c1 Ankrd11 Six6 Map3k11 Niban1 Noa1 Cep112 Cldn15 Irak3 Hps5 Scn4b Pax1 Otud5 Pdzd8 Shc4 Cage1 Nkapl Fam120c Tmem108 Amer3 Oat Tram2 Xiap Gstm2 Zfx
Ophn1 Synpo2l Tbc1d25 Igbp1 Pno1 Hand2 Galr1 Mbp Rab6a Antxr2 Efnb1 Dbp Lmx1a Alpk1 Fabp5 Cwf19l1 Hp1bp3 Coxfa4 Glrx Ehmt2 Six3 Klhl13 Dnali1 Nsdhl Pou4f1
Wdr17 Kif5c Rbm6 Ctnna3 Agap2 Raver1 Calb1 Kcnj6 Krr1 Slc5a7 Slc4a10 Yeats4 Mta2 Scube1 Cited1 Clcn4 Copz2 Hoxb1 Hk2 Psen1 Ntrk2 Chrdl1 Ank1 Zfp36l2 Map7d2
Slc38a11 Efhc2 Nfkbid Vps26c Fkbp11 Praf2 Ddr1 Hspb1 Rabgef1 Ubr4 Ankrd53 Ubl4a Sil1 Cfap126 Fgd1 Pgrmc1 Eya3 Camk2d Dnajb4 Lhfpl1 Lhx1 Ccdc102a Wdr11 Nkx2-6 Hadhb
Fam114a1 Trim37 Pde4c Trim13 Tnfaip2 Smug1 Urb1 Thada Tlx3 Tbc1d22b Ikzf3 Lhx9 Hnrnph2 Iqcg Arhgap45 Wnt8b Rgn Armc9 Krt77 Arhgap11a Mixl1 Hoxd10 Jph4 Tspan14 Foxf1
Smg8 Nhsl2 Cmya5 Rgmb Ak2 Mr1 Pax9 Pcdh17 Mbnl3 Rasa3 Spata7 Alg14 Zhx3 Ptges3 Tead1 Mcmbp Exoc4 Pcdha3 Nrxn1 Fhl2 Tsc22d3 Fancb Ubtd2 Ebf3 Ak1
Ccdc152 Pgghg Col2a1 Nrtn Nab2 Hoxd11 Ids Skap2 Armcx3 Eif1ax Nelfcd Trip4 Ptprs Glrx5 Zfand3 Tceal1 Gab3 Uba1 Slc25a5 Mad1l1 Arhgef17 Nudt10 Psmb9 Nom1 Rpa2
Ecd Ap1s2 Timm13 Cdkl1 Cox6b2 Fgl2 Ammecr1 Lancl3 Foxd2 Nefm Aifm1 Hcfc1 Grik4 Ilrun Ankrd34b Ubr5 Mbnl1 Rbpms Ckb Elovl2 Ptpn3 Syt1 Ier3 Gprasp2 Cabcoco1
Tmem229a Dleu7 Dpy19l1 Irx4 Cachd1 Cit Onecut1 Foxa3 Cd99l2 Alpk3 Coro1c Arhgap8 Mid1ip1 Ifi44l Hdac7 Pxdc1 Zic4 Tsc22d1 Dcaf12l1 Sh3kbp1 Dock8 Spdya Ralgds Trim52 Sptlc3
Mgat3 Prrt1 Gabrq Thbs1 Espn Polg2 Pcnx2 Arid5b Psmc1 Pola1 Cox7b Nkx2-4 Dtwd2 Tspyl5 Aff1 Mal2 Zfp91 Pum2 Btbd19 Rasgrf2 Wdr44 Glud1 Itgb4 Lman2l Hmga2
Thoc2l Pbx4 Bet1 Bpnt1 Mgmt Fhl1 Gpr37 Snx7 Mos Polr2l Nfix Nav1 Rbbp4 Mat2b Cnot1 Galk2 Med18 Pkm Rpf1 Elk1 Ocrl Prdm14 H4c14 Ntf3 Pcdhga2
Kdm1b Emd Meox2 Aff3 Stat2 Prps2 Atp6ap2 Pcdhga4 Smarcc2 Uqcrc2 Ptdss1 Sympk Card11 Fxyd5 Psmd13 Il13ra1 Esrp2 Ciart Abca3 Msn Grin1 Xkrx Arhgap5 Arhgap6 Slc25a31
Tmed2 Sqle Trpc5 Eif2ak4 Apeh Gcnt2 Mark2 Ano6 Ntrk3 Mtmr11 Tead2 Ryr1 Dock4 Krcc1 Gykl1 Tab3 Smc1b Cxcl12 Dysf Rtl5 Tgif1 Hnf1b Basp1 Zyg11a Pfn3
Irx1 Anxa4 Flna Hnrnpd Cers6 Rad21 Frrs1 Bub1b Artn Paqr9 Duox1 Chrm2 Dio3 Sp8 Adgrf3 Yipf6 Hormad2 Sstr4

Set: Changes In DNA Methylation In Limbic Lobe Region Of AD Vs Control GSE72778
Study: GSE72778
